# BRD-K90700939_-666_MCF7_6.0_h_10.0_um

Organism: Homo sapiens
Source: Harmonizome dataset LINCS L1000 CMAP Signatures of Differentially Expressed Genes for Small Molecules
Set type: small molecule perturbation
Association: gene-small molecule associations by differential expression of gene following small molecule perturbation
Measurement: gene expression by L1000 assay

Increased expression (44):
SLC38A2 PSAT1 KLF2 ASNS SHMT2 ATF3 CHAC1 CLIC4 WARS1 PENK NRN1 LCN2 CARS1 RHOB SNHG32 1060P11.3 NIBAN1 DDIT3 SLC1A4 SLC7A11 GARS1 CAP2 CYB5R1 CNPY3 LYPD1
PCK2 ANXA6 STC2 SPRR1A LMO4 SPRR2B TSC22D3 GNG11 MEA1 CRCT1 LEF1 UCP2 ALCAM AP1S2 S100P PGD DDIT4 PPP2R5E GGH

Decreased expression (49):
ZFP36L2, SIK1, ALB, CCNB1, DTX4, HLA-DQA1, TNFRSF10B, BCL11A, DKK3, CP, ZNF395, HEBP1, MT1E, SERPINA3, CRYBG1, IPO13, MX2, FIS1, RRP8, EXPH5, CAVIN1, ADH1B, ANPEP, SERPINA1, CXCL13,
DPT, SFRP1, RTN1, ADM, MX1, EPCAM, TM4SF1, SLC6A8, CLDN8, ALDH1A1, FMO5, SATB1, KRT19, PPP1R3C, SPOCK1, CTSH, IQGAP1, GOLM1, EXT1, AZGP1, GRB7, PRSS8, MYBPC1, MFAP5
